PEBP1_KO_GDS4334_617_mouse_Pancreatic beta cells
Mus musculus (genes given as human orthologs), Harmonizome dataset GEO Signatures of Differentially Expressed Genes for Gene Perturbations

Study: GDS4334
Link: http://www.ncbi.nlm.nih.gov/geo/query/acc.cgi?acc=GDS4334
Set type: gene perturbation
Association: gene-gene associations by differential expression of gene A following perturbation of gene B
Measurement: gene expression by microarray

Increased expression (201):
SERPINA10, TMPRSS4, F2, ZC2HC1B, TMEM231, LHFPL4, FDXR, ATXN1, CLPX, UCHL5, BOC, METTL16, RARG, LRG1, CDHR2, IFITM3, BBS9, GORASP2, HPS5, NAPRT, SPP2, LHX9, MIPOL1, OGFRL1, LRRC61,
RMDN2, KPTN, DKK2, CALB2, ABCC3, RSPH6A, HAGH, AAGAB, KLF1, WDSUB1, UNC5D, SFRP5, ZNF563, THPO, CDC42EP1, CEP43, ABTB1, SLC35A5, ERMN, RBP4, OPLAH, MME, TGM4, DUSP9, STX17,
SLC30A10, PER1, DDX51, DNAI2, TMEM102, GPR137, ABCA13, ATP5F1D, NDUFA7, SLC19A2, MDH1, SV2C, RHOU, STK40, PSMD8, ARHGEF26, SOCS3, TNFRSF4, DUSP8, ENPP1, NAIP, MYL6B, TMEM170A, SCP2, NFASC,
SOX9, RSPH4A, TMC5, WSB1, WARS1, TSPAN11, MBD4, NEUROD4, HKDC1, SETD2, DNAH7, RPP40, ADAP1, LOX, SLC4A1, EXOC3, HS6ST1, CACNG4, WDR35, FXYD3, RPS6, UPP1, SLC15A2, GADD45G, KRT16,
CHDH, RCN3, STAT3, ELF3, WDR43, JUNB, SKAP2, LRP6, LRRN1, MRPL33, SLC36A1, ASB8, POLR2I, GLIS1, LNX1, SGSH, SNX6, JAGN1, FEV, HAO2, HEBP1, DIAPH1, FADS2, RNF20, PIGR,
FAM217B, BCL3, FOLR1, MYD88, CXCL13, OLIG3, ESRP1, SRD5A2, FOXO4, TEX10, ITIH4, ING5, RNF166, PSMA6, DMRT1, SP1, TMEM163, MTF1, SAT1, TTC23, SKAP1, GZMM, RIIAD1, CHD8, ZFHX3,
NR2F2, DIPK1A, RPS21, NDRG1, ANKRD10, GPR25, TFAP2A, PRP4K, IRF1, FANK1, FGL1, FGL2, NRP1, STARD13, CCDC159, EIF3L, PCDHAC1, OSCP1, TSPYL2, CASP14, LYG2, REG1B, TMEM150B, ZBTB46, ZNF658,
KCNQ1, PLEKHA2, REG3G, CHRNB1, ABLIM2, RELA, NHERF1, HSPB6, CRX, PRR15L, CAMK2N1, UPK1B, TNPO1, EFNA4, FMO4, MEX3A, MORN5, B4GALT1, SMOC1, CNR1, WNT1, PSMA2, HHIP, GPR68, HLA-A,
DMBT1

Decreased expression (267):
ABI3, ACR, ADIPOQ, AGMO, ALDH18A1, ANKRD35, AOC3, AP2S1, AQP3, ARHGEF33, ARMCX1, ARRDC3, ASB11, ASPN, ATG2A, ATP5F1A, ATP5IF1, ATP6V1A, ATP6V1E1, ATRNL1, B3GNT3, BASP1, BEND5, BEX4, BHLHE22,
BROX, CA5B, CCDC126, CCDC174, CCL1, CCNA2, CCNB2, CCND2, CCNG1, CDHR4, CDK11A, CDKN1A, CDX1, CELA1, CHAC1, CHEK2, CKS1B, CLDND2, CNOT6, COL1A1, COL5A2, COX20, CPB1, CRMP1, CRYAB,
CSE1L, CSNK1E, CSPP1, CTHRC1, CYP4V2, DCUN1D5, DDIT4, DDX3Y, DEPDC7, DHX33, DIPK1B, DNAI1, DOCK6, DPY19L4, DSC2, DUS2, DUSP1, E2F7, ECT2, EDC4, EEPD1, EGFL8, EGR1, EIF2D, F2RL1,
FAM120C, FAM234A, FAM81A, FAT3, FGD6, FGF21, FOS, FOXRED2, FXR1, FYN, GASK1B, GAST, GC, GMNN, GPR183, H2BC10, H2BC7, H4C12, HACL2, HAT1, HDLBP, HEATR5B, HERPUD1, HIBCH, HNF1B,
HS3ST1, HSD17B12, HSP90B1, HSPA13, HSPH1, HTR1A, HTR2C, HYCC1, IER2, IFFO1, IFRD1, IFT70B, IGFBP5, IL10RA, IL33, INPP5B, ITGAM, ITGB7, ITIH2, ITPA, JUN, KCNE3, KCTD12, KCTD14, KIAA1614,
KIF20B, KIF2C, KLF10, KRT20, LACTB2, LAD1, LCA5L, LCLAT1, LIG1, LPL, LTB4R, LYZ, MAD2L1, MAP2K6, MAT1A, MDN1, MED27, MELK, MGLL, MPZL2, MRPS22, MRPS27, MRPS6, MS4A6A, MYC,
MYRIP, NANP, NAP1L3, NAP1L4, NDST4, NFIL3, NKIRAS1, NMI, OGN, PACS1, PAMR1, PANX1, PBK, PCNA, PCSK5, PEBP1, PENK, PGM5, PHLDA1, PHLDA3, PILRB, PLS1, POLD2, POSTN, PPP1CA,
PPP1R9A, PPP4R2, PPP6R1, PRMT7, PSKH1, PSMB8, PTF1A, PTP4A1, PYY, QTRT2, RAD51, RAP2B, RARS2, RASD1, REEP6, REST, RFWD3, RGN, RGS11, RIN2, RNF215, RPL3L, RRP12, RSL1D1, SCN4B,
SCPEP1, SDE2, SDR9C7, SDSL, SEC24D, SERINC1, SERPINE1, SERPINE2, SFRP2, SGK2, SHOX2, SLC22A25, SLC25A13, SLC39A10, SLC40A1, SLC7A3, SMC4, SP2, SPEN, SPNS2, SRCAP, SREBF1, ST6GAL1, STK11, STMN1,
SUMO3, SUSD6, SYVN1, TAC1, TAGLN, TBL1XR1, TCEA3, TDP2, TDRD9, TMEM106A, TMEM45A, TMX1, TOX3, TRIB3, TSPAN12, TSPYL4, TTR, TUBA1A, TUBB2B, TXNDC5, TXNIP, UBC, UBE2C, UBE2G2, UCN2,
UIMC1, USP33, UTP6, VASN, VEGFB, VIP, WNK1, WTIP, ZBTB25, ZCRB1, ZDHHC9, ZFP36L1, ZFYVE21, ZMAT3, ZNF516, ZNF717, ZNF778
